Gene list: Neurogenesis-related Gene Module From Cerebral Cortex PMID18849986
Species: Mus musculus
Database: Enrichr library HDSigDB Mouse 2021
Study: PMID:18849986
Set type: gene signatures collected for Huntington's disease research
Resource: https://www.hdinhd.org/

Genes (19):
Glod4 Ptprr Tubb4b Snx7 Tubb2b Pid1 Trpv2 Nsg2 Nit2 Rnf2 Htr2c Hmgcs1 Tubb2a Il12rb2 Tceal1 Parp2 Plxnc1 Gabra5 Ankrd6
